# LJP009 PC3 24H-SYK-inhibitor-10

Organism: Homo sapiens
Source: Enrichr library LINCS L1000 Chem Pert
Set type: genes differentially expressed after treatment with a drug or compound
Resource: https://clue.io/

Up-regulated or higher (64):
- SRC (SRC proto-oncogene, non-receptor tyrosine kinase)
- PEG10 (paternally expressed 10)
- KAZN (kazrin, periplakin interacting protein)
- TBXA2R (thromboxane A2 receptor)
- KRT17 (keratin 17)
- ANKLE2 (ankyrin repeat and LEM domain containing 2)
- ATP6V0D1 (ATPase H+ transporting V0 subunit d1)
- FGFR3 (fibroblast growth factor receptor 3)
- SPON1 (spondin 1)
- NLGN4X (neuroligin 4 X-linked)
- OLFML2A (olfactomedin like 2A)
- OLFM1 (olfactomedin 1)
- KRT16 (keratin 16)
- IRS2 (insulin receptor substrate 2)
- FOLR1 (folate receptor alpha)
- CDKN1A (cyclin dependent kinase inhibitor 1A)
- SERPINB3 (serpin family B member 3)
- EZR (ezrin)
- RSL1D1 (ribosomal L1 domain containing 1)
- ESR1 (estrogen receptor 1)
- HNRNPD (heterogeneous nuclear ribonucleoprotein D)
- LAMP1 (lysosome associated membrane protein 1)
- MT1E (metallothionein 1E)
- SRSF11 (serine and arginine rich splicing factor 11)
- HACD1 (3-hydroxyacyl-CoA dehydratase 1)
- AXIN1 (axin 1)
- PHGDH (phosphoglycerate dehydrogenase)
- ARPP19 (cAMP regulated phosphoprotein 19)
- CDH3 (cadherin 3)
- SERPINB4 (serpin family B member 4)
- FKBP1B (FKBP prolyl isomerase 1B)
- STK26 (serine/threonine kinase 26)
- GPM6B (glycoprotein M6B)
- SLC2A3 (solute carrier family 2 member 3)
- FLNA (filamin A)
- ZC3H11A (zinc finger CCCH-type containing 11A)
- KCNK1 (potassium two pore domain channel subfamily K member 1)
- CXCL1 (C-X-C motif chemokine ligand 1)
- MT1M (metallothionein 1M)
- COG2 (component of oligomeric golgi complex 2)
- SLC7A1 (solute carrier family 7 member 1)
- ITGA7 (integrin subunit alpha 7)
- PCGF2 (polycomb group ring finger 2)
- SPINT2 (serine peptidase inhibitor, Kunitz type 2)
- CCL20 (C-C motif chemokine ligand 20)
- DPH2 (diphthamide biosynthesis 2)
- RET (ret proto-oncogene)
- COXFA4L2 (cytochrome c oxidase hypoxia associated subunit FA4L2)
- MYO5C (myosin VC)
- IER5 (immediate early response 5)
- BCL6 (BCL6 transcription repressor)
- TRAPPC6A (trafficking protein particle complex subunit 6A)
- PPP1R15A (protein phosphatase 1 regulatory subunit 15A)
- CCDC88A (coiled-coil and HOOK domain protein 88A)
- SF1 (splicing factor 1)
- ALDH1A2 (aldehyde dehydrogenase 1 family member A2)
- SAT1 (spermidine/spermine N1-acetyltransferase 1)
- TPP1 (tripeptidyl peptidase 1)
- KLHL24 (kelch like family member 24)
- TUBB2B (tubulin beta 2B class IIb)
- CELSR2 (cadherin EGF LAG seven-pass G-type receptor 2)
- PDZK1IP1 (PDZK1 interacting protein 1)
- CHIC2 (cysteine rich hydrophobic domain 2)
- EIF4B (eukaryotic translation initiation factor 4B)

Down-regulated or lower (99):
- ADI1 (acireductone dioxygenase 1)
- AKAP7 (A-kinase anchoring protein 7)
- AKR1C1 (aldo-keto reductase family 1 member C1)
- ALCAM (activated leukocyte cell adhesion molecule)
- ALDH1A3 (aldehyde dehydrogenase 1 family member A3)
- AMIGO2 (adhesion molecule with Ig like domain 2)
- ANXA6 (annexin A6)
- ANXA7 (annexin A7)
- AUTS2 (activator of transcription and developmental regulator AUTS2)
- AZGP1 (alpha-2-glycoprotein 1, zinc-binding)
- BNIP3L (BCL2 interacting protein 3 like)
- CADM1 (cell adhesion molecule 1)
- CAMK2N1 (calcium/calmodulin dependent protein kinase II inhibitor 1)
- CASC3 (CASC3 exon junction complex subunit)
- CAT (catalase)
- CAV1 (caveolin 1)
- CBR3 (carbonyl reductase 3)
- CFH (complement factor H)
- CFI (complement factor I)
- COL5A2 (collagen type V alpha 2 chain)
- COLEC12 (collectin subfamily member 12)
- CREB1 (cAMP responsive element binding protein 1)
- CYP4F3 (cytochrome P450 family 4 subfamily F member 3)
- DBI (diazepam binding inhibitor, acyl-CoA binding protein)
- DKK3 (dickkopf Wnt signaling pathway inhibitor 3)
- DLC1 (DLC1 Rho GTPase activating protein)
- DLK1 (delta like non-canonical Notch ligand 1)
- DOCK4 (dedicator of cytokinesis 4)
- EGFR (epidermal growth factor receptor)
- ELP1 (elongator acetyltransferase complex subunit 1)
- ENC1 (ectodermal-neural cortex 1)
- ENPP2 (ectonucleotide pyrophosphatase/phosphodiesterase 2)
- ETV1 (ETS variant transcription factor 1)
- EXOSC4 (exosome component 4)
- FAM13A (family with sequence similarity 13 member A)
- FBN1 (fibrillin 1)
- FST (follistatin)
- FSTL1 (follistatin like 1)
- GBE1 (1,4-alpha-glucan branching enzyme 1)
- GLRX (glutaredoxin)
- GNG10 (G protein subunit gamma 10)
- GPRC5B (G protein-coupled receptor class C group 5 member B)
- GSTA1 (glutathione S-transferase alpha 1)
- GTPBP8 (GTP binding protein 8)
- H4C3 (H4 clustered histone 3)
- HMGN3 (high mobility group nucleosomal binding domain 3)
- HPGD (15-hydroxyprostaglandin dehydrogenase)
- HPRT1 (hypoxanthine phosphoribosyltransferase 1)
- HSDL2 (hydroxysteroid dehydrogenase like 2)
- ID1 (inhibitor of DNA binding 1)
- IFIT1 (interferon induced protein with tetratricopeptide repeats 1)
- IGFBP3 (insulin like growth factor binding protein 3)
- IGHM (immunoglobulin heavy constant mu)
- IL13RA2 (interleukin 13 receptor subunit alpha 2)
- IL1R1 (interleukin 1 receptor type 1)
- INTS3 (integrator complex subunit 3)
- ITGA4 (integrin subunit alpha 4)
- JCHAIN (joining chain of multimeric IgA and IgM)
- KAT6B (lysine acetyltransferase 6B)
- KIF20A (kinesin family member 20A)
- LAMA4 (laminin subunit alpha 4)
- LRRC17 (leucine rich repeat containing 17)
- LTBP1 (latent transforming growth factor beta binding protein 1)
- MAPKAPK3 (MAPK activated protein kinase 3)
- MB (myoglobin)
- MEIS2 (Meis homeobox 2)
- MERTK (MER proto-oncogene, tyrosine kinase)
- MFAP2 (microfibril associated protein 2)
- MLLT11 (MLLT11 transcription factor 7 cofactor)
- MMP9 (matrix metallopeptidase 9)
- NDUFA8 (NADH:ubiquinone oxidoreductase subunit A8)
- NMI (N-myc and STAT interactor)
- NOTCH2NLA (notch 2 N-terminal like A)
- NRP1 (neuropilin 1)
- NT5DC2 (5'-nucleotidase domain containing 2)
- P4HA1 (prolyl 4-hydroxylase subunit alpha 1)
- PAPSS2 (3'-phosphoadenosine 5'-phosphosulfate synthase 2)
- PDGFC (platelet derived growth factor C)
- PLA2G2A (phospholipase A2 group IIA)
- PRSS23 (serine protease 23)
- PYGL (glycogen phosphorylase L)
- RDX (radixin)
- RHOBTB3 (Rho related BTB domain containing 3)
- SMC4 (structural maintenance of chromosomes 4)
- SNX7 (sorting nexin 7)
- SORL1 (sortilin related receptor 1)
- SPARC (secreted protein acidic and cysteine rich)
- STMN1 (stathmin 1)
- TCN1 (transcobalamin 1)
- TF (transferrin)
- TPSAB1 (tryptase alpha/beta 1)
- TPSB2 (tryptase beta 2)
- TSPAN8 (tetraspanin 8)
- WNT5A (Wnt family member 5A)
- WWTR1 (WW domain containing transcription regulator 1)
- ZBTB20 (zinc finger and BTB domain containing 20)
- ZEB1 (zinc finger E-box binding homeobox 1)
- ZNF292 (zinc finger protein 292)
- ZW10 (zw10 kinetochore protein)
